Organism: Homo sapiens
Source: Enrichr library RummaGEO DrugPerturbations 2025
Set type: genes differentially expressed after treatment with a drug or compound
Resource: https://rummageo.com/

Up-regulated or higher (1734):
AAAS, AACS, AATF, ABCA1, ABCA2, ABCB1, ABCB4, ABCB9, ABCC1, ABCF2, ABHD12, ABHD14B, ABHD15, ABHD4, ABRAXAS1, ACAD10, ACP2, ACP6, ACSS1, ACTR3B, ACY1, ADAM17, ADAM22, ADAMTS15, ADAMTS16,
ADAMTS2, ADAMTS3, ADAMTSL1, ADAMTSL4, ADAP1, ADCY8, ADGRE5, ADGRG6, ADGRL2, ADGRL3, ADIG, ADISSP, ADPRHL1, AFAP1, AGL, AGPAT5, AGPS, AGRN, AHRR, AIF1L, AIM2, AJUBA, AK1, AK4, AKAP1,
AKAP13, AKAP6, AKIP1, AKIRIN2, AKR1B1, AKR1B10, AKR1C3, AKT1S1, ALDH3A2, ALDH3B1, ALDOC, ALG3, ALKBH2, ALKBH3, ALKBH8, ALOX5AP, AMIGO2, AMOTL2, AMPD2, ANAPC16, ANGPTL2, ANK3, ANKEF1, ANKRD13B, ANKRD52,
ANKS6, ANO6, ANP32B, ANTXR2, ANXA2, AP1B1, AP2A2, AP2M1, AP4E1, AP5S1, APLN, APMAP, APOBEC3B, APP, ARCN1, ARF3, ARF5, ARFGAP2, ARFIP2, ARHGAP1, ARHGAP15, ARHGAP22, ARHGAP23, ARHGAP26, ARHGEF10L,
ARHGEF19, ARHGEF40, ARHGEF9, ARID2, ARID5B, ARL2, ARL5A, ARSI, ARSJ, ARSL, ASB13, ASCC2, ASIC1, ASPA, ASPH, ASPHD1, ASTN1, ATF3, ATF6B, ATF7, ATF7IP, ATG13, ATG2A, ATG9A, ATP11C,
ATP1B1, ATP2B4, ATP2C1, ATP5MC2, ATP5MF-PTCD1, ATXN1, ATXN7L2, AVL9, AXL, AZGP1, AZIN2, B3GALNT2, B3GALT6, B3GAT3, B3GNT5, B3GNT7, B4GALNT3, B4GALNT4, B4GALT1, BACE1, BACH2, BAG1, BAG2, BBOX1, BCAM,
BCAT1, BCKDHA, BCL2L11, BCL7B, BCL9, BCL9L, BCO2, BDNF, BEND6, BET1L, BEX2, BFSP1, BIN1, BKGD, BMF, BMP1, BMP6, BNIP3, BORCS5, BRAT1, BRD3, BRD3OS, BRSK1, BTBD2, BTN3A3,
BUD23, C11orf68, C11orf71, C12orf60, C17orf75, C1orf198, C1QL3, C2orf68, C2orf81, C3orf18, C5orf46, C7orf57, CA12, CA13, CACNA2D1, CACNA2D3, CACNB3, CADM1, CADPS, CALD1, CAMK1D, CAMK2G, CAMKK1, CAPN2, CAPN5,
CAPRIN1, CARD10, CARS1, CASD1, CATSPER1, CAVIN1, CAVIN3, CBX2, CBY1, CCAR2, CCDC106, CCDC12, CCDC169, CCDC169-SOHLH2, CCDC181, CCDC3, CCDC32, CCDC50, CCDC6, CCDC71, CCDC74A, CCDC85B, CCDC90B, CCDC92, CCL2,
CCN3, CCN5, CCNT1, CCZ1B, CD109, CD151, CD163L1, CD59, CD74, CDC40, CDC42EP1, CDC42EP3, CDC42EP4, CDC42EP5, CDH11, CDH13, CDH19, CDH2, CDH6, CDK14, CDK18, CDK5, CDKL5, CDKN1B, CDKN2A,
CDKN2B, CDNF, CDR2L, CDYL2, CELSR2, CELSR3, CEND1, CENPS-CORT, CEP290, CERCAM, CERS2, CFAP251, CFAP263, CFAP418, CFH, CFI, CGAS, CGB8, CGREF1, CHADL, CHD1L, CHI3L2, CHID1, CHN1, CHPF2,
CHRM3, CHST1, CHST12, CHST14, CHST3, CIDEB, CISD3, CITED2, CKAP4, CKB, CLCF1, CLDN4, CLIP1, CLIP3, CLMP, CLN5, CLPTM1L, CLSTN1, CLSTN2, CLTCL1, CLU, CLYBL, CMTM8, CNKSR3, CNN3,
CNOT12, CNOT2, CNPY2, CNPY3, CNPY4, CNTN1, CNTNAP1, COA1, COG3, COL11A1, COL12A1, COL18A1, COL1A1, COL24A1, COL4A2, COL5A1, COL5A2, COL6A1, COL6A2, COL8A1, COLEC10, COMTD1, COPS6, COPZ1, COQ8A,
COX19, CPSF4, CRACR2A, CRAT, CRCP, CREB3L1, CREB3L2, CREB5, CRELD1, CRIM1, CRISPLD2, CRKL, CRLF1, CRYBG1, CS, CSDC2, CSF1, CSF1R, CSNK1E, CSRNP1, CSRNP2, CSRP2, CST3, CSTF3, CSTPP1,
CTDSP1, CTDSP2, CTIF, CTSB, CTSC, CTTNBP2NL, CTXN1, CUBN, CUEDC1, CUL5, CUX1, CWF19L2, CYB561, CYB561D2, CYB5R4, CYFIP1, CYP26B1, CYP2R1, DACH1, DAG1, DAGLB, DAND5, DBN1, DBNDD1, DCAKD,
DCBLD1, DCBLD2, DCLK2, DCTN1, DDIT4, DDR1, DDX52, DDX56, DDX6, DEAF1, DENND1A, DENND5A, DEPDC5, DEPP1, DESI2, DGAT2, DGKZ, DHRS4, DHX30, DIPK2A, DIS3, DISP1, DIXDC1, DKK3, DLX5,
DLX6, DMRTA1, DMTN, DNAAF4, DNAH5, DNAH9, DNAJB4, DNAJC1, DNAJC14, DNAJC6, DNM1, DNPEP, DNTTIP1, DOCK10, DOK7, DPF2, DPM2, DPT, DPY19L1, DPYSL3, DRAP1, DRD2, DSE, DSEL, DTNA,
DTWD1, DUSP16, DUSP8, DVL1, DXO, DYM, DYRK1B, EBF3, EBF4, EBPL, ECE1, ECM2, ECSIT, EDIL3, EEF1G, EEIG1, EFNA1, EFNA4, EFNB2, EGFL7, EGFR, EHBP1, EHD2, EIF2AK4, EIF3B,
EIF3D, EIF4B, ELAPOR1, ELF4, ELFN2, ELMOD1, EMILIN1, EML1, EML3, EN2, ENG, ENO1, ENTPD7, ENTREP3, EPB41L2, EPHB2, EPHB3, EPHB4, EPHX1, EPOP, EPS8L2, ERBB2, ERBB3, ERVMER34-1, ESD,
ESPN, ETF1, ETFB, ETS1, ETV6, EXOSC3, EXT2, EZR, FAAP20, FABP6, FAHD2B, FAIM, FAM107B, FAM133A, FAM13C, FAM149B1, FAM171A1, FAM184B, FAM20C, FAM216A, FAM227B, FAM78B, FANCF, FAT4, FBH1,
FBN1, FBXL16, FBXL20, FBXL3, FBXO3, FBXO30, FBXO41, FBXO7, FBXW8, FBXW9, FERMT3, FGD4, FGF1, FGF5, FGF7, FGFR3, FGFRL1, FGG, FHDC1, FIS1, FJX1, FKBP11, FKBP9, FLNB, FLRT1,
FLRT3, FLT1, FLVCR2, FMNL3, FMO5, FNDC3B, FNDC4, FOSL2, FOXC1, FOXD3, FOXF1, FOXF2, FOXK1, FOXO3, FOXO4, FOXP1, FRA10AC1, FRMD3, FRMD5, FRMD8, FSCN1, FSTL3, FTL, FTSJ1, FUBP1,
FUCA2, FURIN, FYRD1, FZD2, G6PC3, GAA, GABARAPL1, GADD45B, GALC, GALNT15, GALNT2, GALP, GANAB, GAS2, GAS2L1, GAS6, GATA6, GBE1, GBP1, GBP2, GCLC, GCNT1, GDF11, GDI2, GFPT2,
GGT1, GIT1, GJA3, GLI3, GLIPR1, GLIS1, GLIS3, GLMN, GLYAT, GMNN, GNAI2, GNAZ, GNB2, GNL3, GOPC, GPAT2, GPAT3, GPC1, GPC6, GPR153, GPR176, GPRC5A, GPSM1, GRB10, GRIK5,
GSR, GSTA4, GSTK1, GSTM1, GSTT1, GTF2H3, GTF2I, GTF2IRD1, GTF3A, GTPBP4, GUCD1, GUCY1A2, GULP1, GXYLT2, H2BC5, H3C7, H6PD, HACD2, HBP1, HCFC1R1, HCN2, HDAC5, HDAC7, HDAC9, HDGF,
HDX, HEBP2, HECW2, HEG1, HES4, HIF1A, HILPDA, HINFP, HLA-B, HLA-DMA, HLA-DMB, HLA-DPA1, HLA-DRA, HLA-DRB3, HMGN3, HMGXB4, HNF4G, HNRNPA1, HOMER3, HORMAD1, HOXB9, HOXC10, HOXC11, HPCAL1, HRCT1,
HRNR, HS3ST3A1, HSCB, HSF2, HSPB1, HSPB3, HTATIP2, HYOU1, ICAM5, ICE2, ID1, ID3, IFFO2, IFI30, IFI44, IFIT2, IFITM3, IFRD2, IFT20, IFT74, IFTAP, IGFBP5, IGFBP6, IGSF9B, IKZF2,
IKZF4, IL11, IL31RA, IL7R, IMPA2, IMPDH1, IMPDH2, INAFM1, INF2, INO80, INO80B, INTS15, INTS5, IP6K2, IQCE, IQCJ-SCHIP1, IRAK1, IRAK2, IRS1, ITGA2, ITGA3, ITGA4, ITGA5, ITGAV, ITGB4,
ITGB8, ITPA, ITPR2, IVD, JAG1, JAM3, JMJD8, JMY, JPH1, JUN, KANSL3, KAT6B, KBTBD6, KCNB2, KCNE4, KCNG1, KCNMA1, KCNN3, KCNN4, KCTD11, KCTD14, KCTD17, KCTD9, KDM4C, KDM7A,
KIAA0513, KIAA1217, KIAA1671, KICS2, KIF13A, KIF21A, KIRREL3, KLC4, KLF11, KLF13, KLF3, KLF5, KLF7, KLHDC3, KLHL13, KLHL21, KLHL26, KLHL4, KLHL5, KMT2C, KMT2E, KPNA7, KRABD3, KRT18, KRT6B,
KRT8, KRT80, KYAT3, KYNU, L1CAM, L3HYPDH, LAMA2, LAMB1, LAPTM5, LARGE1, LARP4B, LARP6, LCA5, LCA5L, LCTL, LEMD2, LEMD3, LETMD1, LFNG, LGALS1, LGALS12, LGALS3BP, LGALS8, LGR4, LHX6,
LIF, LIFR, LIMCH1, LIMK1, LMAN1, LMBR1, LMCD1, LMNB2, LOC102724428, LOXL2, LOXL3, LRCH3, LRFN5, LRIG3, LRP1B, LRP6, LRRC15, LRRC56, LRRC61, LRRC8D, LRRTM2, LTBP1, LTBP3, LTBP4, LTBR,
LTV1, LURAP1L, LY6K, LYPD1, LZTFL1, LZTS3, MAF, MAFK, MAGEC2, MAML2, MAMLD1, MAN1B1, MAN2A1, MANBAL, MAP1B, MAP3K10, MAP3K4, MAP4, MAP4K5, MAPK6, MAPK8IP1, MAPKAPK3, MAPT, MARCHF6, MARCHF9,
MAVS, MB21D2, MBD4, MCRS1, MDGA1, MDH2, MDK, MED16, MED17, MEF2C, MEGF9, MEIS2, MEIS3, MELTF, MEN1, METRN, METTL25B, METTL27, MEX3A, MEX3B, MFAP2, MFSD2A, MGAT4B, MGAT5B, MICAL2,
MICALL1, MID1IP1, MIF4GD, MLLT11, MLLT3, MLLT6, MLXIP, MMAA, MMP11, MMP2, MMP28, MN1, MOB2, MOG, MOGS, MOSPD3, MPST, MPV17, MRM1, MRM2, MRPL23, MRPL48, MRPS26, MRPS31, MT1E,
MTA2, MTAP, MTMR2, MTMR3, MTRFR, MTRR, MTSS2, MTURN, MUSK, MVP, MX2, MXD4, MXRA8, MYC, MYCBP2, MYG1, MYH9, MYL6B, MYLK, MYORG, MYRF, MZT2A, NAA80, NAAA, NABP2,
NACA, NADK, NAT10, NBEA, NBPF10, NCBP2, NCKIPSD, NCOR2, NCR3LG1, NCS1, NDRG1, NDRG3, NDRG4, NDUFAF1, NDUFAF3, NDUFS2, NEDD4, NEDD9, NELFB, NES, NEXN, NF1, NF2, NFIL3, NFIX,
NFKBIA, NGEF, NGFR, NHERF2, NID1, NIM1K, NINJ1, NIPBL, NIPSNAP1, NKX2-5, NKX2-6, NKX3-1, NKX6-1, NLRX1, NME3, NME7, NNMT, NNT, NOL4L, NOL6, NOTCH1, NOTCH2NLB, NPEPPS, NPPC, NPRL2,
NPRL3, NQO2, NR0B1, NR1D1, NR2F1, NR2F2, NR3C1, NREP, NRIP1, NRP1, NRP2, NRSN2, NRXN2, NSMF, NSUN2, NT5C, NT5DC2, NUB1, NUDT17, NUDT18, NUTM2D, NXPE3, OAF, OBSL1, OCIAD2,
OGFOD2, OLFML2A, OLFML2B, ONECUT1, ONECUT2, OPN4, OPTN, OR8J2, ORAI2, ORMDL2, ORMDL3, OTOGL, OTUD5, OXCT1, P2RX5, P2RX6, P3H3, P3H4, P4HTM, PAAF1, PACSIN3, PALLD, PAN3, PANX2, PAQR5,
PARP12, PARP4, PARP8, PAWR, PBXIP1, PCBP2, PCBP3, PCDH1, PCDH18, PCED1B, PCMTD1, PCNX2, PCOLCE, PCOLCE2, PCSK6, PCYT1A, PCYT1B, PDAP1, PDCD2, PDCD6, PDCD6IP, PDE1C, PDE4DIP, PDE5A, PDGFB,
PDGFC, PDGFRB, PDIA4, PDLIM1, PDLIM3, PDLIM4, PDLIM7, PDPK1, PDZD4, PEDS1, PELI1, PERP, PES1, PEX10, PEX16, PFKFB3, PFKM, PFKP, PGAP3, PGM2L1, PGM3, PGM5, PHACTR1, PHETA1, PHF10,
PHF11, PHF13, PHF21A, PHF21B, PHF3, PHGDH, PHLDB2, PI4KA, PIAS3, PIEZO2, PIGO, PIGS, PIGU, PIP4K2B, PIP5K1C, PITPNM2, PITRM1, PKN1, PKN2, PKP3, PLA2G4A, PLAAT1, PLCD3, PLCE1, PLD3,
PLD6, PLEKHG1, PLEKHN1, PLEKHO1, PLIN2, PLOD1, PLOD2, PLOD3, PLP1, PLPP1, PLPP4, PLPP7, PLSCR3, PLTP, PM20D1, PMEPA1, PMS2, PNPLA2, PNRC1, PODXL, PODXL2, POFUT2, POLD2, POLDIP2, POM121C,
POMT2, POMZP3, POPDC3, PORCN, PPHLN1, PPIC, PPIF, PPM1E, PPM1L, PPM1M, PPME1, PPP1R11, PPP1R12A, PPP1R3F, PPP2R1B, PPP2R2A, PPP2R2B, PRAF2, PRDM11, PRDM4, PRDX2, PRKAB2, PRKAG2, PRKCA, PRKG1,
PRKX, PRMT6, PROC, PRR13, PRR16, PRRC2B, PRRX1, PRSS12, PRUNE1, PRUNE2, PSD3, PSMG3, PSMG4, PTER, PTGER2, PTGES, PTGES2, PTGFR, PTHLH, PTMS, PTPMT1, PTPN13, PTPN22, PTPRA, PTPRB,
PTPRH, PTPRK, PTPRR, PUS7, PUS7L, PUSL1, PYGB, PYGO1, PYROXD1, QARS1, QNG1, QSER1, QSOX2, RAB31, RAB3IP, RAB40A, RAB7B, RAB8B, RABL3, RAC2, RAD51C, RAI14, RAP1A, RARA, RARG,
RASA4, RASAL2, RASD2, RASEF, RASGEF1C, RASGRP1, RASIP1, RASL10B, RASL11B, RASSF1, RBFOX2, RBM15B, RBM20, RBM7, RCC1L, RCN1, RCOR2, REEP1, REL, RELA, REPIN1, REXO2, RFFL, RFX5, RFX7,
RGS16, RGS8, RHBDD2, RHBDD3, RHOB, RHOBTB1, RHOC, RHOU, RIBC1, RIC8A, RILPL2, RIN2, RING1, RIOK3, RIOX2, RNASEH1, RNASEH2A, RNASEH2B, RNASET2, RNF150, RNF214, RNF215, RNF216, RNF217, RNF24,
RNF41, ROBO1, RPAP1, RPAP3, RPL19, RPL37, RPL7L1, RPLP0, RPLP2, RPP25L, RPP38, RPSA, RRAS, RRAS2, RSAD1, RTKN, RTL6, RTL8B, RTL9, RTN2, RUNX1, RUNX2, RWDD2A, RWDD2B, RXRA,
RXRB, S100A10, S100A2, S100A3, S100A4, S100A6, S100A9, SACK1G, SAMD11, SAMD5, SARDH, SARM1, SART1, SATB1, SATB2, SAYSD1, SCAP, SCARA3, SCARB1, SCARF2, SCG5, SCRN1, SCUBE1, SDF4, SDK1,
SEC14L2, SEC14L3, SEC24D, SEH1L, SEL1L3, SELENOH, SELENOP, SELPLG, SEMA3B, SEMA3C, SEMA3E, SEMA4B, SEMA6B, SEMA7A, SEPHS1, SEPTIN5, SEPTIN9, SERAC1, SERF2, SERGEF, SERINC2, SERPINA2, SERPINA5, SERPINB6, SERPINE1,
SESN3, SETD2, SETD7, SGCG, SH2D4A, SH3BGRL, SH3BGRL3, SH3BP5L, SH3RF1, SH3RF2, SH3RF3, SHISA2, SHISA5, SHISAL1, SIDT2, SIGMAR1, SIK3, SINHCAF, SIPA1, SIPA1L1, SIPA1L2, SIX5, SKIL, SLC10A3, SLC12A6,
SLC12A8, SLC13A3, SLC16A1, SLC16A7, SLC16A9, SLC19A1, SLC22A23, SLC22A4, SLC25A10, SLC25A20, SLC25A22, SLC27A4, SLC27A5, SLC27A6, SLC2A1, SLC2A12, SLC2A13, SLC33A2, SLC35C1, SLC35D4, SLC35E2B, SLC35E4, SLC35F2, SLC35H1, SLC36A4,
SLC37A2, SLC38A3, SLC39A13, SLC39A14, SLC3A1, SLC3A2, SLC44A1, SLC45A3, SLC46A1, SLC4A2, SLC6A15, SLC6A6, SLC7A1, SLC7A11, SLC7A5, SLC9A7, SLC9B2, SLFN11, SLFN12, SLPI, SMAD1, SMAD3, SMAD4, SMAD7, SMARCB1,
SMARCD1, SMARCD3, SMC5, SMCO2, SMG7, SMIM11, SMIM44, SMIM5, SMOX, SMUG1, SMURF1, SMURF2, SNRPN, SNURF, SNX13, SNX16, SNX21, SOCS4, SOD3, SORBS2, SORBS3, SORD, SOX12, SOX2, SOX4,
SPACA9, SPAG16, SPATA13, SPATA17, SPECC1L, SPESP1, SPHK2, SPNS1, SPOCK1, SPPL2A, SPRYD3, SPTBN2, SPTLC3, SRD5A1, SREBF1, SRF, SRI, SRMS, SRPRA, SRPX2, SRRM3, SRXN1, SSBP1, SSBP2, SSBP3,
SSRP1, ST6GALNAC4, ST6GALNAC6, STAC2, STARD13, STC2, STEAP3, STIM1, STK38L, STMP1, STOML2, STON1, STON2, STT3A, STX10, STX5, STXBP3, STXBP4, STYXL1, SUFU, SUGT1, SULF1, SULF2, SUMF2, SUN1,
SUN2, SUPT4H1, SUPV3L1, SUSD4, SWI5, SYBU, SYNGR2, SYNJ2, SYNPO, SYT12, SYT14, TAB2, TAF15, TAFA2, TAGLN2, TAPBP, TARBP2, TASOR, TASOR2, TASP1, TAX1BP3, TBC1D8B, TBK1, TBX3, TBXAS1,
TCAF2, TCAIM, TCEA3, TCF12, TCF7, TCF7L2, TCN2, TCP11L2, TCTA, TCTN1, TDG, TDP1, TDRD1, TEAD2, TEN1, TENM3, TENT4A, TET2, TEX261, TFE3, TFPI, TFR2, TGFB1, TGFB2, TGIF2LX,
THBS1, THOC1, THOC5, THOC6, THRA, THY1, TIAM1, TIMCC, TJP2, TKFC, TKT, TLCD5, TLE3, TLK2, TLL2, TLR1, TLR6, TM4SF1, TM4SF19, TMBIM6, TMC7, TMED4, TMEM115, TMEM129, TMEM132A,
TMEM143, TMEM154, TMEM168, TMEM177, TMEM178B, TMEM179B, TMEM181, TMEM187, TMEM216, TMEM218, TMEM242, TMEM243, TMEM250, TMEM47, TMEM59L, TMEM62, TMEM63C, TMEM67, TMOD1, TMOD2, TMTC2, TMUB1, TNFAIP2, TNFRSF11B, TNFRSF12A,
TNFRSF1A, TNIP1, TNNT1, TNPO3, TOB2, TOM1, TOMM34, TOR3A, TOX3, TP53I13, TP63, TPBG, TPM4, TPPP3, TPST2, TRAF1, TRAF6, TRAFD1, TRDMT1, TRERF1, TRHDE, TRIM13, TRIM16, TRIM2, TRIM24,
TRIM37, TRIM44, TRIM56, TRIM65, TRIM9, TRIP6, TRPM7, TRPM8, TRPS1, TRPV4, TRUB2, TSC22D1, TSKU, TSPAN5, TSPYL1, TSTD2, TTC12, TTC17, TTC39C, TTC7A, TTLL12, TTLL7, TTYH3, TUBA1A, TUBA4A,
TUBB2B, TUG1, TUT1, TXN2, TXNDC5, TXNIP, TXNRD1, TYW1B, UBA1, UBA7, UBAP2, UBE2D1, UBE2D4, UBE2H, UBE2R2, UBL4A, UBTF, UBXN7, UGT1A8, UGT8, ULBP2, ULK1, UNK, UPF2, USP11,
USP13, USP15, USP19, USP25, USP42, UST, UTP20, VAMP4, VAPA, VASH2, VASN, VCAN, VCL, VEGFC, VEZF1, VGLL3, VGLL4, VIM, VPS26B, VPS37B, VPS39, VPS51, VPS72, VPS8, VWA1,
VWA8, WASF1, WBP1, WBP4, WDR17, WDR31, WDR4, WDR45, WDR47, WDR5, WDR70, WDR72, WDR74, WDR77, WNT1, WNT10B, WNT6, WWP2, XPOT, XYLB, YBX3, YDJC, YIPF3, YWHAH, ZBED3,
ZBTB12, ZBTB26, ZBTB44, ZBTB47, ZBTB7A, ZBTB7C, ZC3H10, ZC3H6, ZCCHC7, ZDHHC1, ZDHHC4, ZEB1, ZER1, ZFAND2A, ZFHX4, ZFP37, ZFPL1, ZFPM1, ZFTA, ZKSCAN2, ZMAT5, ZMIZ1, ZMYM2, ZMYM5, ZMYND11,
ZNF185, ZNF207, ZNF212, ZNF280D, ZNF282, ZNF292, ZNF3, ZNF326, ZNF33A, ZNF365, ZNF385A, ZNF391, ZNF398, ZNF41, ZNF462, ZNF517, ZNF521, ZNF608, ZNF630, ZNF639, ZNF644, ZNF664, ZNF687, ZNF740, ZNF746,
ZNF770, ZNF775, ZNF800, ZNF883, ZNHIT6, ZNRF3, ZRANB3, ZYX, ZZZ3

Down-regulated or lower (969):
AARS1, AARS2, ABCD1, ACAP2, ACO2, ACOT11, ACOT7, ACP5, ACSS2, ACTA2, ACTG1, ACTN1, ACYP1, ADAM23, ADAT1, ADGRB1, ADGRB2, ADGRG1, ADRM1, ADSS2, AEBP1, AEN, AFAP1L1, AFF3, AKR1A1,
AKT1, ALDH1A1, ALDH1A3, ALDH2, ALDH4A1, ALDH7A1, ANKRD28, ANKRD44, ANKRD54, ANKRD9, ANKS1A, ANO1, ANTKMT, AP1S2, AP3D1, AP3M2, APBB1, APOLD1, ARAP1, ARHGAP19, ARHGAP39, ARHGAP4, ARHGAP42, ARHGDIA, ARHGEF18,
ARMC5, ARMCX3, ARMH4, ARRB1, ARVCF, AS3MT, ASAH1, ASAP1, ASB11, ASF1B, ASMTL, ASPNAT, ASRGL1, ATAD2, ATAD5, ATF5, ATG16L1, ATOX1, ATP1B3, ATP2A3, ATP6V1B2, ATP6V1C1, ATP8B2, AURKA, AURKB,
BAALC, BAAT, BACE2, BAHCC1, BAIAP2L1, BAMBI, BCAN, BCAS3, BFAR, BFSP2, BHLHE40, BICDL1, BIRC5, BIRC7, BLCAP, BLM, BNC2, BRIP1, BRMS1L, BTBD1, BUB1, C10orf90, C11orf24, C14orf132, C19orf12,
C1orf115, C1orf21, C1S, C21orf91, CA8, CABLES2, CABP5, CACNA1H, CADM4, CALM1, CALM3, CAPZB, CARD14, CBFA2T3, CBR3, CCDC137, CCDC8, CCL18, CCNB1, CCND1, CCNE2, CCNF, CD200, CDC16, CDC20,
CDC25C, CDC45, CDC6, CDCA5, CDCA7, CDCA8, CDK2, CDK2AP2, CDK5R1, CDKN2C, CDKN2D, CDPF1, CDT1, CEACAM1, CELF2, CENPI, CENPL, CENPM, CENPN, CEP55, CEP70, CERS4, CERT1, CFAP61, CFAP90,
CFDP1, CGGBP1, CHAF1A, CHAF1B, CHCHD6, CHD1, CHGA, CHKA, CHL1, CHML, CHST6, CIMIP2C, CKS1B, CLDN11, CLPTM1, CLSTN1, CNPPD1, COL14A1, COL15A1, COL1A2, COL22A1, COL2A1, COMMD4, COPS8, CORO1B,
CORO2B, CORO7-PAM16, CPEB2, CPM, CPNE1, CPQ, CPT1A, CPVL, CRABP1, CRTAC1, CRYAB, CSNK1D, CSPG4, CST1, CSTB, CTDSPL, CTHRC1, CTNNB1, CTNNBIP1, CTSG, CTSH, CTSK, CTSV, CTTN, CX3CL1,
CYB5B, CYB5R5, CYGB, CYP2U1, CYSTM1, CYTH3, CYTL1, DAAM2, DAB2, DAPK1, DCAF15, DCP2, DCT, DCXR, DDX19A, DDX25, DDX39A, DDX3Y, DEPDC1, DEPDC1B, DHCR24, DHCR7, DHFR, DIPK1B, DKK1,
DLL3, DNAJA4, DNAJB1, DNASE2B, DOCK9, DONSON, DPP3, DPP7, DSN1, DTL, DTX3L, DTYMK, DUS1L, DUSP15, DUSP4, DUSP9, E2F1, ECM1, EDNRB, EEIG2, EHD3, EMB, EME1, EMILIN2, EMP1,
EMP3, EOMES, EPAS1, EPB41, EPB41L3, EPHA8, ETNPPL, ETV4, ETV5, EXO1, EXOC8, EXTL1, EYA1, F8A2, F8A3, FAM111A, FAM149A, FAM161A, FAM174B, FAM241B, FAM89A, FAM91A1, FANCD2, FANCI, FAR2,
FARP1, FARP2, FBLN1, FBXO32, FBXO43, FCHSD2, FCMR, FDXR, FIP1L1, FMNL2, FN3K, FN3KRP, FNIP1, FNIP2, FOXK2, FOXL2, FOXM1, FREM1, FRMD6, FSTL5, FUCA1, FXYD5, FZD10, FZR1, GADD45A,
GALE, GALNT14, GALNT3, GAS2L3, GASK1B, GATA4, GATAD2A, GCNT2, GDPD5, GFUS, GINS1, GINS2, GINS4, GK, GLS2, GLUL, GM2A, GMPR, GNG12, GNG7, GNPTAB, GNPTG, GOLGA7B, GPAA1, GPC3,
GPC4, GPM6B, GPNMB, GPR137B, GPR143, GPR19, GPR27, GPRC5B, GPRIN1, GPS1, GPX1, GRAMD4, GREB1, GRINA, GSDMD, GSN, GSTO1, GSTP1, GTSE1, GXYLT1, GYG2, GYPC, H2AJ, HACL2, HAS2,
HAUS8, HDAC4, HELLS, HES6, HEXB, HEXIM1, HEY1, HGH1, HHAT, HHEX, HIP1R, HJURP, HMGCR, HOXA10, HRH2, HROB, HSPA1A, HSPA1B, HSPA2, ICAM1, ICOSLG, ID2, IDH1, IDI1, IER5,
IFI6, IFNAR2, IFNGR2, IGFBP3, IGFBP4, IGSF8, IL16, IL1RAP, ILKAP, INCENP, INPP4B, INPP5F, IP6K3, IQGAP3, IRF4, ISOC1, ISYNA1, ITGA9, ITGB3, ITIH3, ITPK1, ITPKB, IVNS1ABP, JADE2, JAG2,
JAK2, JUP, KANK1, KAT2B, KAZN, KCNAB2, KCTD15, KHSRP, KIAA1614, KIF14, KIF15, KIF22, KIF23, KIF26A, KIF2C, KIFC1, KIT, KLC3, KLF2, KLHL15, KPNA2, LAMA4, LAMC3, LCP2, LDLR,
LEPROT, LGALS3, LGI3, LHFPL1, LIN54, LIN9, LINGO1, LINS1, LMBR1, LMNB1, LONP2, LONRF1, LONRF2, LOXL4, LPAR1, LRATD2, LRIG1, LRMDA, LRP3, LRP5, LRP8, LRPAP1, LRRC45, LRRC4B, LRRN4CL,
LSAMP, LSM14B, LURAP1, LY6E, LYPD6B, LYSET, LZTS1, MACROH2A1, MACROH2A2, MAFF, MALT1, MAP1S, MAP3K6, MAP6D1, MAP7D2, MBNL3, MBOAT1, MBOAT2, MC1R, MCM10, MCM3, MCM4, MCM6, MCM7, MCM8,
MCOLN1, MCRIP1, MDM2, MEF2A, MEGF6, METTL9, MFGE8, MFSD12, MGRN1, MIA, MICB, MICOS10-NBL1, MINDY2, MITF, MLANA, MLPH, MLXIPL, MMP14, MMP15, MMP8, MMS22L, MOAP1, MOB1B, MOGAT1, MOGAT3,
MORC3, MORC4, MOSPD2, MOXD1, MPG, MPPED2, MPV17L2, MREG, MSMO1, MTUS1, MVD, MX1, MYBL1, MYBL2, MYEF2, MYL9, MYLIP, MYO1B, MYO1D, N4BP3, NAB2, NALF2, NAPRT, NARS2, NCAM1,
NCAPG2, NCAPH2, NCK2, NDE1, NDUFA10, NDUFS7, NDUFS8, NDUFV1, NEK2, NEMP1, NEU3, NFATC2, NFIA, NFKBIE, NFYC, NGLY1, NHSL1, NKX2-4, NMRK2, NMU, NOAZFP, NPAT, NPLOC4, NPPC, NPR1,
NPTX2, NR4A1, NRG3, NTN1, NUDT16, NUF2, NUP107, NUP62, NUSAP1, NXN, OCA2, OPLAH, ORC6, OSGIN1, OSTF1, P2RX7, PACS1, PAG1, PAK4, PANK3, PAQR4, PARD6G, PARP10, PAX3, PBK,
PCDHGC3, PCLAF, PCNA, PCP2, PCYT2, PDE10A, PDE3B, PDE9A, PDK2, PDK3, PDLIM5, PDP2, PDXDC1, PELI2, PER3, PFKFB2, PGP, PHC1, PHC2, PHF19, PHLDA1, PHLDA3, PI15, PI4K2A, PIK3R3,
PINX1, PIP4K2A, PIP4K2C, PIP4P2, PIR, PKMYT1, PKP4, PLA1A, PLCB3, PLCB4, PLEKHA2, PLEKHA7, PLEKHB2, PLEKHG3, PLEKHO2, PLK1, PLK3, PLSCR1, PLXNC1, PMP2, PNMA3, PNMA6A, POLD1, POLR1B, PPFIBP2,
PPIH, PPIP5K2, PPM1K, PPP1CA, PPP1R37, PPP4R4, PPP6R3, PRAME, PRDM13, PREB, PRG2, PRIMA1, PRKCD, PRKCE, PRKCZ, PRKD2, PRMT2IP, PRMT7, PROS1, PRR11, PRR5, PRSS21, PRXL2A, PRXL2B, PSEN2,
PTBP1, PTK7, PTP4A3, PTPN3, PTPRM, PTPRU, PTTG1, PTTG1IP, PURA, PYGL, QPRT, RAB1B, RAB29, RAB38, RAB6B, RAB8A, RAD18, RAD51AP1, RAD54L, RADX, RASA3, RASSF3, RASSF7, RBM11, RBM14-RBM4,
RBM3, RBM38, RBM4, RBMS3, RBPMS, RCAN1, RCAN3, RCBTB2, RCC2, RCHY1, RECQL4, RELL1, RENBP, RETSAT, RFC3, RFLNB, RFTN1, RGS10, RGS12, RGS20, RHOBTB3, RIPK4, RIPOR2, RMI2, RMND5B,
RND3, RNF125, RNF144A, RNF144B, RNF168, RNPEPL1, RORA, RPRD1B, RPS6KA4, RPS6KA5, RPS6KB2, RRAGC, RRAGD, RRM2, RTN4RL1, RUBCNL, RUNX3, RXRG, S100A1, S100B, S1PR5, SACK1D, SALL2, SAMD4A, SAMM50,
SAPCD2, SAR1B, SC5D, SCFD2, SCRIB, SCUBE2, SDC1, SDCBP, SELENBP1, SEMA6A, SEMA6D, SEPHS2, SEPTIN11, SEPTIN3, SEPTIN6, SERINC5, SERPINE2, SFMBT1, SGCD, SGK1, SGO1, SH2B3, SH3TC1, SH3TC2, SHARPIN,
SHC1, SHCBP1, SHROOM2, SIRPA, SKA3, SLC12A2, SLC12A4, SLC12A7, SLC18B1, SLC1A4, SLC20A1, SLC22A17, SLC24A4, SLC24A5, SLC25A15, SLC25A25, SLC27A3, SLC2A10, SLC2A3, SLC38A1, SLC38A10, SLC40A1, SLC43A3, SLC45A4, SLC5A6,
SLC7A8, SLC9A1, SLCO4A1, SMAD9, SMC4, SNCA, SNPH, SNTB1, SNTB2, SNX10, SNX24, SNX9, SOAT2, SOCS1, SOCS4, SORCS1, SORT1, SOX8, SPAG1, SPAG5, SPARC, SPATA2, SPATA22, SPC25, SPDL1,
SPIDR, SPON2, SPRED2, SPRTN, SPRY1, SPRY2, SPSB1, SQLE, SQSTM1, SSX1, ST3GAL5, ST3GAL6, ST6GAL1, STAM, STAMBPL1, STARD4, STAT5A, STK10, STK24, STK32A, STK39, STK40, STMN1, STOM, STX7,
STXBP1, STXBP2, SULT4A1, SUSD6, SYDE1, SYT5, TAB3, TAF7, TAFA5, TAMALIN, TBC1D16, TBC1D2B, TBC1D7, TBCD, TBX2, TC2N, TCF19, TDRD10, TDRD7, TEAD1, TEDC1, TENT5A, TES, TESK2, TEX30,
TFAP2C, TFEB, TFPT, TGFBR1, TGFBR2, TGFBRAP1, THBD, THUMPD3, TIMM50, TK1, TLNRD1, TLX3, TMC6, TMCC2, TMEM109, TMEM131, TMEM134, TMEM161B, TMEM164, TMEM215, TMEM229B, TMEM268, TMEM33, TMEM98, TMPO,
TNFSF12, TONSL, TOP2A, TOP3A, TOPBP1, TP53INP1, TPD52, TRAF4, TRAPPC10, TRIB1, TRIB2, TRIM63, TRIP13, TRO, TRPV2, TSPAN10, TSPAN14, TSPAN7, TSPAN9, TTPAL, TTR, TUBB3, TWIST2, TXLNA, TYMS,
TYW2, UBASH3B, UBE2C, UBR7, UFD1, UGCG, UGT2B7, UHRF1, UNG, UQCRC2, UROD, USB1, USF2, USP43, USP48, USP51, USP53, USP7, USP9Y, VAC14, VAT1, VEPH1, VLDLR, VPS26C, VPS35L,
VPS53, VSTM2L, WASHC5, WDFY1, WDHD1, WDR26, WDR62, WDR91, WFDC1, WFS1, WIPF1, WIPI1, WLS, WWC1, XPNPEP1, YBX2, ZC3H7A, ZDHHC7, ZFP36L1, ZMAT3, ZNF132, ZNF134, ZNF148, ZNF154, ZNF260,
ZNF280B, ZNF300, ZNF317, ZNF362, ZNF367, ZNF502, ZNF503, ZNF518B, ZNF532, ZNF595, ZNF671, ZNF689, ZNF703, ZNF714, ZNF773, ZNF850, ZNF853, ZWILCH, ZWINT

Gene list: GSE213588 10 V 6 TRAMETINIB HUMAN
Study: GSE213588
